# CRCGN016_MCF10A.WT.HP_24H:D18

Organism: Homo sapiens
Source: Harmonizome dataset Carcinogenome Chemical Perturbation Carcinogenicity Signatures
Set type: small molecule perturbation
Association: gene-small molecule perturbation associations by differential expression of gene following small molecule perturbation
Measurement: gene expression by L1000 assay

2-ethyl-2-hexenal 11.11 um perturbation at 24 h in MCF10A.WT.HP (Carcinogenome)

Increased expression (17):
MAMLD1, SLC37A4, CERK, INPP4B, WASF3, PRR15L, RPP38, PHKG2, NOD1, TXNL4B, ZFP36, ACE2, CELSR2, LRRC19, ASPA, PRR14, CPSF7

Decreased expression (14):
UFM1, HSPA8, PSMB8, NUSAP1, BASP1, TWF2, WSB2, CRTAP, MSMO1, KRT14, DUSP4, PRUNE1, TOMM34, ATP5F1E
